Gene set: AD-00-WA10_1uM
Species: Homo sapiens
Database: Harmonizome dataset NIBR DRUG-seq U2OS MoA Box Gene Expression Profiles
Description: Dose=1uM, 1-{4-[N-(2-isopropyloxyethyl)-N-chloroacetylamino]benzoyl}-4-[2-(4-chlorophenyl)ethyl]piperazine (Novartis, 9807391)
Link: https://pubchem.ncbi.nlm.nih.gov/compound/9807391
Set type: drug perturbation
Association: gene-drug perturbation associations by differential expression of gene following drug perturbation
Measurement: gene expression by RNA-seq

Increased expression (35):
- EIF4E2 (eukaryotic translation initiation factor 4E family member 2)
- CCDC142 (coiled-coil domain containing 142)
- UBC (ubiquitin C)
- RPL35 (ribosomal protein L35)
- MRPL36 (mitochondrial ribosomal protein L36)
- NQO1 (NAD(P)H quinone dehydrogenase 1)
- TRAP1 (TNF receptor associated protein 1)
- XKR7 (XK related 7)
- FTL (ferritin light chain)
- TIMP1 (TIMP metallopeptidase inhibitor 1)
- MYL6 (myosin light chain 6)
- MYL2 (myosin light chain 2)
- PSMB6 (proteasome 20S subunit beta 6)
- ANAPC11 (anaphase promoting complex subunit 11)
- MRPL24 (mitochondrial ribosomal protein L24)
- LGALS1 (galectin 1)
- FAU (FAU ubiquitin like and ribosomal protein S30 fusion)
- PSMC3 (proteasome 26S subunit, ATPase 3)
- POLR2L (RNA polymerase II, I and III subunit L)
- BLVRB (biliverdin reductase B)
- PAGE2B (PAGE family member 2B)
- PRDX1 (peroxiredoxin 1)
- GSTO1 (glutathione S-transferase omega 1)
- ROMO1 (reactive oxygen species modulator 1)
- SSR4 (signal sequence receptor subunit 4)
- LSM7 (LSM7 homolog, U6 small nuclear RNA and mRNA degradation associated)
- RPS13 (ribosomal protein S13)
- BATF (basic leucine zipper ATF-like transcription factor)
- PGP (phosphoglycolate phosphatase)
- PSMB3 (proteasome 20S subunit beta 3)
- OST4 (oligosaccharyltransferase complex subunit 4, non-catalytic)
- COX5B (cytochrome c oxidase subunit 5B)
- NDUFA11 (NADH:ubiquinone oxidoreductase subunit A11)
- RPL36 (ribosomal protein L36)
- RPS29 (ribosomal protein S29)

Decreased expression (25):
CPA4 UBXN2B RPRD1B TXNDC11 MARCKSL1 PPP2R5B TCFL5 DDX42 RAB7B FASN SF3B3 RNPS1 COL4A2 CASP2 TAX1BP3 HNRNPAB PFAS TRIM32 VAC14 RABL2A TPM1 TPI1 CDC42EP4 ESYT1 SF1
